# CPC015 MCF7 6H-reserpine-10.0

Organism: Homo sapiens
Source: Enrichr library LINCS L1000 Chem Pert
Set type: genes differentially expressed after treatment with a drug or compound
Resource: https://clue.io/

Up-regulated or higher (25):
- ADD3 (adducin 3)
- APMAP (adipocyte plasma membrane associated protein)
- ATRAID (all-trans retinoic acid induced differentiation factor)
- CACYBP (calcyclin binding protein)
- CD3E (CD3 epsilon subunit of T-cell receptor complex)
- CDC14B (cell division cycle 14B)
- CDH3 (cadherin 3)
- COPS7B (COP9 signalosome subunit 7B)
- COPS8 (COP9 signalosome subunit 8)
- CPOX (coproporphyrinogen oxidase)
- CRISP1 (cysteine rich secretory protein 1)
- CYSLTR2 (cysteinyl leukotriene receptor 2)
- DHRS12 (dehydrogenase/reductase 12)
- DIDO1 (death inducer-obliterator 1)
- DYNC2LI1 (dynein cytoplasmic 2 light intermediate chain 1)
- GLP2R (glucagon like peptide 2 receptor)
- HLA-DRA (major histocompatibility complex, class II, DR alpha)
- HPCAL4 (hippocalcin like 4)
- MROH9 (maestro heat like repeat family member 9)
- NAXD (NAD(P)HX dehydratase)
- ODAD2 (outer dynein arm docking complex subunit 2)
- SPP1 (secreted phosphoprotein 1)
- TRIM13 (tripartite motif containing 13)
- ZNF862 (zinc finger protein 862)
- ZNF91 (zinc finger protein 91)

Down-regulated or lower (13):
- ADSS2 (adenylosuccinate synthase 2)
- ALDOA (aldolase, fructose-bisphosphate A)
- ANKRD36BP2 (ankyrin repeat domain 36B pseudogene 2)
- ATP8B2 (ATPase phospholipid transporting 8B2)
- DPF2 (double PHD fingers 2)
- FAM163A (family with sequence similarity 163 member A)
- ITCH (itchy E3 ubiquitin protein ligase)
- ITGA2B (integrin subunit alpha 2b)
- QTGAL (queuosine-tRNA galactosyltransferase)
- SYNRG (synergin gamma)
- TIMELESS (timeless circadian regulator)
- WDR7 (WD repeat domain 7)
- WDR83OS (WD repeat domain 83 opposite strand)
